Set: Profiles Mll4 Brown Preadipocyte GSE50172 1
Species: Mus musculus
Database: Enrichr library RNAseq Automatic GEO Signatures Mouse
Study: GSE50172
Set type: genes differentially expressed between conditions of a GEO RNA-seq study

Up-regulated or higher (248):
AC149090.1, Adamtsl5, Ankrd13d, Ankrd29, Arhgdig, Arhgef25, Asphd2, Aspn, Atp9a, B4galnt1, Basp1, Batf3, Bdh1, Borcs6, Bst2, Calhm2, Camk2n1, Cdh13, Cdh24, Cdk6, Cdkn1a, Cercam, Ch25h, Chst7, Cldn34c1,
Clgn, Cnrip1, Coch, Col27a1, Col8a2, Coro1a, Coro2a, Crip1, Crmp1, Csf2ra, Ctxn1, Cyba, D630003M21Rik, Dclk1, Ddit4l, Dmrta2, Dnm3, Dpp7, Dusp1, Dusp15, Efna2, Efna3, Eln, Nbl1, Epha7,
Epop, Espn, Esx1, Fam110b, Fam171a1, Fas, Fbl-ps2, Fibin, Flrt3, Fndc4, Foxl2, Fxyd6, Gadd45g, Garem2, Ggt7, Gm10221, Gm10645, GM10715, GM10717, GM10718, GM10719, GM10721, GM10722, GM10800, GM10801,
GM11168, Gm14434, Gm17383, Gm20696, GM21738, Gm2420, Gm37070, Gm43471, Gm43720, Gm5621, Gm5915, Gm6204, Gm6563, Gm7935, Gm9207, Gm9755, Gmip, Gng11, Gp1bb, Gria2, Grid2ip, Grik5, Grin2d, Grtp1, H1f2,
H2-Ab1, H2-D1, H2-K1, H2ac13, H2ac14-ps, H2ac15, H2ac19, H2bc4, H3c10, H4c1, Hcn2, Hes1, Hey1, Hsp25-ps1, Hspb1, Id4, Ier2, Ier5l, Ifi35, Igdcc4, Igflr1, Il17d, Il3ra, Itga7, Itga9,
Itm2a, Jph4, Kcnj4, Kif1a, Kif5a, Klf6, Lamb2, Lhx2, Lhx9, Lims2, Lingo1, Lingo3, Lmtk3, Lpar4, Lrfn4, Lrrc3, Mapk12, Mdfi, Mdga1, Mlf1, Mmp17, Msrb1, Myh11, Ndrg1, Necab2,
Nkd2, Nkx2-5, Nmt2, Nog, Npdc1, Nr4a1, Nr4a3, Nrarp, Nrk, Nsg1, Nt5c, Nxph3, Nxph4, Nyap1, Olfm2, Otud7a, Pappa, Pbxip1, Pcdh10, Pcdhb20, Pcolce2, Pcp4l1, Pde1a, Pdgfa, Pdlim3,
Penk, Pgk1-rs7, Pgp, Pisd-ps1, Plac9, Plcl2, Pld3, Plp2rt, Plxdc2, Pmepa1, Pnck, Ppm1j, Prr7, Prrt4, Psmb8, Pth1r, Rac3, Rasgrp2, Rbmxl2, Renbp, Rims2, RP23-61O11.12, Rpl10-ps1, Rps12, Rps4l,
Rspo3, Rusc1, Rxfp3, Satb1, Scn1b, Selenom, Septin3, Serpine2, Sfi1, Shank3, Shox2, Slc29a4, Slc2a6, Slco3a1, Smad6, Smarcd3, Smpdl3b, Snai2, Sobp, Spats2l, Spock2, Stox2, Stx1a, Syngr3, Syt7,
Tagln3, Tent5a, Tex15, Thbs4, Tmem151b, Tmem200b, Tmod2, Tmsb4x, Tnik, Tnmd, Tox, Trim62, Trnp1, Tspan7, Ttbk1, Tuba4a, Tubb4a, Twist2, Ubald1, Uchl1, Vipr1, Vstm4, Zfp575

Down-regulated or lower (250):
Kank1, Wdfy2, Pcdh9, Iqgap2, Steap3, Sipa1l2, Sh3tc1, Serinc5, Nek4, Tgfbr2, Ksr1, Apcdd1, Apbb1ip, Alcam, Hmga1b, Hoxd8, Gm5884, Vps13c, Ggt5, Gm13835, Gm28035, Rnf144a, Nid1, Dusp18, Ogt,
Slc5a3, Abca8b, GM20671, Gm5537, Ptpn13, Tenm4, Peg3, Pdk1, Ralgds, Eps8, Hmga1, C1ra, Lpcat3, Tns2, Tnxb, Plpp3, Brinp1, Ly6c1, Errfi1, Gchfr, Chst15, Pde9a, Cdhr4, Apln, Htra3,
Cmklr1, Hrct1, Nnmt, Kcnj15, C1s1, Cldn15, Adcyap1r1, Adgra2, Gm13092, Ssc5d, Cavin2, Sft2d2, Popdc3, Lama2, Sirpa, Itpr1, Sfrp1, Igfbp5, Dpep1, Arrdc3, Ptpn6, Tdrkh, Atp1b2, Dock5, Rbpms,
Il1rl2, Gm2399, Epb41l1, Cilp, Slco2a1, Slc1a3, Ttyh2, Cyp2d22, Dock9, Ndufab1-ps, Camk1g, Cdon, Pard6b, Tnfaip2, Lrp2, Aoc3, Rab11fip1, Zfp422-ps, Vps13b, Vps13a, Nadk2, Zbed6, Cx3cl1, Aspg, Gnao1,
Smoc1, Crabp2, Gprc5b, Ehd2, Acsbg1, Bnip3, Tmem176b, Col6a6, Lrrc8d, Gm15583, Trak1, Itga6, Cgnl1, F3, Zfp516, Gm10557, Tcim, Rgma, Ttc7b, Ppip5k2, Gm28437, Zfp423, Tmem86a, Tcea1-ps1, Efemp1,
Chst1, Clcn3, Tgm2, Dock4, Kng1, Gata6, Mmp19, Arhgdib, Vwa8, Clic4, Gm12928, Casq1, G6pdx, Gm28438, Syt13, Syngr1, Gm10171, Tspan14, Sned1, Cp, Dnm1, Aldh3b1, Arc, Ccser1, Islr,
Ahr, Mylk, Ermp1, Prr5l, Ugt1a6b, Zcchc24, Dio3, Angpt4, Clca3a1, Rbm47, A4galt, Nipsnap2, Kcne4, Pknox2, Ly6a, Tbc1d31, Vsir, Usp29, Tex2, Ppp1r13b, Slc25a37, Gprc5c, Gm45234, Prkci, GM28555,
Gm8181, Sik3, Tmtc2, Stxbp6, Tmem176a, Sema6d, Slc44a1, Arhgap20, Cblb, Rab11b-ps2, S100a16, Nid2, Igfbp3, Asic3, Gramd1b, Angpt1, Lamb1, Ca13, Mgst2, Crocc2, Suclg2, 2610005L07Rik, Il1rap, Ccl9, Gbe1,
Cdk18, Hs6st1, Rab7b, Gm12435, Pdxk, Cfh, Fnbp1l, Gm12669, Ephb6, Shisal1, Il6ra, Pdzd2, Dlk1, Hs6st3, Tgfbr3, Shb, Dhrs9, Bmf, Plin4, Il34, Gm7902, Cobll1, Tspan11, Fgd6, Net1,
Igfbp6, Zim1, Lyst, Syne2, Tmeff1, C2cd5, Met, Cd247, Gm20716, Arhgap36, Aff3, Avpr1a, Lrig1, Stom, Hdac11, Gm5446, Eml5, Adam23, Pcdhgc3, Capn6, Pdk4, Zfp395, Rin2, Adam12, Sesn3
